Gene set: BRD-K18409585
Species: Homo sapiens
Database: Harmonizome dataset LINCS L1000 CMAP Chemical Perturbation Consensus Signatures
Set type: small molecule perturbation
Association: gene-small molecule associations by differential expression of gene following small molecule perturbation
Measurement: gene expression by L1000 assay

Increased expression (235):
RPA1, CDCP1, RCC1L, AGO1, TSC22D1, SORD, UBA7, TBL1X, NUDCD3, BMS1, CDC16, CASP4, SEMA4C, GNAL, PLA2G7, DPAGT1, TAPBPL, C6orf47, ZNF629, SP110, TTC12, FARP1, COX15, TMEM62, STYXL1,
DRAP1, CCR2, FOXJ2, DGLUCY, NBL1, PTCD1, THADA, MCM7, XYLT2, PTPN18, FAXDC2, NFX1, PBX1, FAM149A, LGR5, PARN, WDR82, DDX42, TMEM109, ICMT, SETDB1, OGFOD2, BRS3, PTGDR, ABCC10,
PACSIN3, AGBL2, LY75, DYNLRB1, TRIM32, SLC24A1, PARP16, ADCK2, PPP1R9A, TOR3A, MAGEF1, FOXA1, ALOX5, CNP, SKIC2, RAE1, CLGN, SLC35A2, MNDA, COPZ1, SNF8, TLR3, KLF3-AS1, PIR, MUL1,
BECN1, NMT1, LDHB, DDX23, SECTM1, DUSP4, BTN3A3, JAK2, C11orf24, VDAC3, CFAP69, CDK5RAP1, SMARCD2, VPS37C, LMF1, MPI, CFAP43, ZCCHC24, COBL, SAMM50, IL13RA1, CHST1, LRRC15, LPAR1, TCL1B,
IDO1, ZBED1, HOXC5, HARS2, AP3S2, GZMB, TMEM127, MKS1, FANCG, ROM1, VPS11, EML3, NDRG3, TOPBP1, NOTCH2, ZBBX, KLRC3, EXOSC10, BHLHE41, RAB36, ENTPD3, RRAGA, INTS5, ZNF768, CSF2RB,
RCL1, STRADA, FKBP2, SIDT2, USP12P1, RFPL3, FRK, GZMA, CCL5, NPY1R, IFT74, HGSNAT, BTRC, UNKL, MICAL2, KLHL9, NKIRAS2, COPS6, EIF2B4, IL7R, LRRC14, ACP2, NCAPD2, APTX, ARIH1,
IFT122, TWF2, M6PR, TRAPPC11, GZMH, PLPP2, CRAT, TBC1D12, LPGAT1, NLRX1, CSPP1, TRIM68, SRBD1, ABCF3, ADGRG2, PPP1R26, DNAI2, KLRD1, SIK2, TMEM186, SSH3, BAHD1, SLC44A4, CHAF1B, NCAPD3,
SFMBT1, ZNF592, CFAP45, MCM3, RPS11, MYO10, C11orf68, GSS, GFOD3P, PDE10A, TARP, CIITA, EPN3, TCF12, TMCO6, LRRC17, UBN1, KLRK1, ISLR, SMARCA2, SLC11A2, DHRS11, BTG2, GPR171, SLC37A4,
CSTPP1, SIL1, CCN6, PTDSS1, COLEC12, AGO4, CTNNBL1, SRF, OBP2A, STAMBP, DCTD, RNF111, SPATA2, RAG1, LDOC1, PHIP, FAAH, ZC3H4, ABCC5, IL7, LARS2, GPN2, SERPINB6, RAC1, LETM1,
LGSN, ERAP2, SIK3, STC1, GRM5, CCR5, RFX3, GZMK, MRM2, TNFRSF1A

Decreased expression (166):
PEPD, FERMT2, ZDHHC17, BCAT1, LGALS4, RHCG, FNTB, GIT2, PRL, RPIA, PTPN21, APOE, AP1S2, ZFP36, GAP43, CEBPG, JAM2, IL36G, CNBP, DDX39A, TXNL4B, TM4SF5, NPR3, TRAF1, FBLN5,
CBX4, GSN, BIRC5, SDC2, MAB21L2, CRYAA, KPNA4, RBMS3, SNAI1, CD164, NEFM, SPTBN1, AVPR1A, ANGPTL8, OGT, MYO9B, NBEAL2, CRCT1, FAM193B, FHL1, RARA, HPSE2, LGALSL, HS6ST1, MTSS1,
ELAVL1, HACD3, SAMD4A, GSR, COPE, INSL3, NREP, CYP11A1, UPB1, VPS72, PDPR, TMEM259, ABCG5, GPN3, HAND1, SNRPB2, CCNK, NTRK1, CANX, SPSB1, CHD1, ACAP1, PPP6C, CBL, ZNF614,
NFIL3, HP1BP3, RBM39, HYAL1, JUNB, TAF1C, CETN3, CDO1, FMR1, SLC7A6, MYL12A, SLC7A9, DNAJB5, BNIP1, STMN2, MOAP1, VASP, SPRR2B, ELOVL4, IFNGR1, GSTA1, ITGAV, NHLH2, MAFK, SS18L1,
CYB5A, GOLGA5, MYL9, MYL12B, PCDHB11, SORT1, ACADL, FABP5, ABLIM1, CEPT1, TSPAN6, IL6ST, GPC4, RAB8B, SKP1, COL4A1, TIMP2, BPNT2, LOC730101, CFDP1, CEP15, ST8SIA2, BCAS2, PLA2G3, KLK15,
TAF9, TDRD1, CDH16, SLC16A7, TBCA, STAG3, ABTB2, RFXAP, ACSL4, LTB4R, PELI1, TM2D3, ARL1, SLC10A2, DDX49, OPN1SW, IKZF5, GRK2, PCDHGC3, GOLT1B, ICOSLG, RMDN1, OXTR, PREP, BSG,
RBM25, FOLR3, ISCU, TOX, NOCT, PCGF1, ATF6B, ARK2N, EIF2AK3, RSL24D1, TAGLN, CDX1, FSHB, PDPN, NRAS, PDCD10
